# TMEM87A

Organism: Homo sapiens
Source: CM4AI KOLF21J CRISPRi Gene Perturbation Atlas, Harmonizome

Up-regulated genes (222):
HEATR6, ANGPTL8, KLK5, KHDC3L, VSIG10L2, CHRNA10, APOL6, LRRC71, MCM8, VGLL1, ALAS2, CREB3L3, SLC23A3, DNAJC21, PRSS38, CLCNKA, PLEKHG7, C1orf185, SLC25A15, TOB2, SMIM31, ZEB2, FYB1, WDR62, TIMCC,
LIAT1, MBOAT4, GAS2L2, NIPBL, CFAP161, PRG4, H3C3, IL2RA, TEKTL1, MYH15, TTC9B, BMP5, FGD4, SEH1L, ALDH1A2, PRDM13, FMR1, GGA1, EZHIP, GRAPL, MRPS21, GRXCR2, PIWIL1, HMGCR, RUNX1T1,
SIRPB2, PAICS, SLC25A37, ABCA6, CDC5L, RPL32, POLR3D, IL22RA1, OR51A7, CDK5, MYL4, TMA16, ZAP70, NUDT5, EPB42, KLHL29, LRRD1, EEF1AKMT4, SMIM45, ANKRD34A, CPNE1, WWC3, KRT10, WNT8B, GON4L,
P2RY6, GPR21, NOG, EDN3, NT5C1A, CLEC5A, TPPP3, CCR9, GFAP, SHOX, DBH, SFTPB, CHRNA6, AMPD1, KLK13, BFSP2, C1orf105, SH2D1B, LRCOL1, H2BK1, PLA2G4E, GPR85, EOMES, LPP, GOLGA6A,
CYP26A1, TMEM121, OASL, TUBA3D, WDFY4, CCL15, ANKRD54, NR1H4, NTMT1, HORMAD2, ASB15, IL4I1, PRSS55, GCSAML, SERPIND1, CCDC87, SIGLEC9, ATRNL1, PGC, EBLN1, ADORA2B, CRYBA1, SFTA2, HEATR9, LENG1,
BIRC7, PTGER1, SPATA31H1, KCNJ9, RHCE, ZNF143, REG1A, RAB8B, AKR1D1, PSORS1C1, AZU1, ZBTB12, CCNO, RBPMS2, PITX2, BTNL3, RAB36, SOHLH1, NELFE, SNU13, AIMP1, CHST11, LACTBL1, MS4A4A, ASB10,
SULT2A1, NHLRC4, CD300LF, ATG101, TYRP1, PADI3, FGF7, SLCO1C1, SERPINB2, SH2D4A, CTSS, ARL13A, SERPINB8, C8orf82, NOL10, PLCZ1, SMC4, ZNF250, XKR3, GRAP, ODAPH, UBE2Q1, ANKS4B, GPR4, KIAA0319,
GSTA1, SULT1A2, YTHDF1, TBX1, IL31RA, C2CD4B, USP24, UNC13C, DRD3, DUXA, DND1, MNAT1, MYLK2, PTK6, LAMA2, IL26, SHCBP1L, PIK3R6, NEUROD1, IYD, OAS2, TRIM67, DNMT3L, C9, THSD1,
RHPN1, FLCN, PRRT1B, LIPC, SSTR5, PLAAT4, TRAF6, CEACAM21, NHS, RGS10, CCDC116, HNF1A, RNF183, GPR142, C10orf67, PXDNL, IFI35, PAX9, ASDURF, VTCN1, DUSP29, ZNF585A
